Organism: Homo sapiens
Source: Harmonizome dataset NIBR DRUG-seq U2OS MoA Box Gene Expression Profiles
Set type: drug perturbation
Association: gene-drug perturbation associations by differential expression of gene following drug perturbation
Measurement: gene expression by RNA-seq

Increased expression (4):
- ERVW-1 (endogenous retrovirus group W member 1, envelope)
- RACK1 (receptor for activated C kinase 1)
- NPAS3 (neuronal PAS domain protein 3)
- LGALS3BP (galectin 3 binding protein)

Decreased expression (1):
RCC1L

Set: CB-48-WM43_1uM
Dose=1uM, Quipazine, 5-HT3 receptor agonist selective against 5-HT1B targeting HTR3B, HTR3C, HTR3D, HTR3E (Novartis, 5011)
Link: https://pubchem.ncbi.nlm.nih.gov/compound/5011
